CRCGN016_MCF10A.TP53.M_24H:P05
Homo sapiens, Harmonizome dataset Carcinogenome Chemical Perturbation Carcinogenicity Signatures

benz(a)anthracene 33.39 um perturbation at 24 h in MCF10A.TP53.M (Carcinogenome)

Set type: small molecule perturbation
Association: gene-small molecule perturbation associations by differential expression of gene following small molecule perturbation
Measurement: gene expression by L1000 assay

Increased expression (24):
- LAGE3 (L antigen family member 3)
- UGDH (UDP-glucose 6-dehydrogenase)
- SESN1 (sestrin 1)
- CCNA1 (cyclin A1)
- STAT3 (signal transducer and activator of transcription 3)
- WIF1 (Wnt inhibitory factor 1)
- TBPL1 (TATA-box binding protein like 1)
- TIPARP (TCDD inducible poly(ADP-ribose) polymerase)
- COMP (cartilage oligomeric matrix protein)
- CRELD2 (CRELD disulfide isomerase 2)
- CADM1 (cell adhesion molecule 1)
- ACAA1 (acetyl-CoA acyltransferase 1)
- UBL4A (ubiquitin like 4A)
- IL13RA2 (interleukin 13 receptor subunit alpha 2)
- SLC26A2 (solute carrier family 26 member 2)
- C1S (complement C1s)
- SYNGAP1 (synaptic Ras GTPase activating protein 1)
- PCOLCE (procollagen C-endopeptidase enhancer)
- TCFL5 (transcription factor like 5)
- TIMM22 (translocase of inner mitochondrial membrane 22)
- SLC10A3 (solute carrier family 10 member 3)
- COPS7A (COP9 signalosome subunit 7A)
- TBCCD1 (TBCC domain containing 1)
- PLSCR3 (phospholipid scramblase 3)

Decreased expression (35):
- HMG20B (high mobility group 20B)
- NLRP4 (NLR family pyrin domain containing 4)
- YME1L1 (YME1 like 1 ATPase)
- PLK1 (polo like kinase 1)
- TEX10 (testis expressed 10)
- MPC2 (mitochondrial pyruvate carrier 2)
- TCTA (T cell leukemia translocation altered)
- WASHC4 (WASH complex subunit 4)
- OXCT1 (3-oxoacid CoA-transferase 1)
- TP53 (tumor protein p53)
- CLN3 (CLN3 lysosomal/endosomal transmembrane protein, battenin)
- BASP1 (brain abundant membrane attached signal protein 1)
- MFSD12 (major facilitator superfamily domain containing 12)
- THOP1 (thimet oligopeptidase 1)
- RAD51C (RAD51 paralog C)
- HERC1 (HECT and RLD domain containing E3 ubiquitin protein ligase family member 1)
- AAAS (aladin WD repeat nucleoporin)
- ABI1 (abl interactor 1)
- DXO (decapping exoribonuclease)
- ERBB2 (erb-b2 receptor tyrosine kinase 2)
- BPHL (biphenyl hydrolase like)
- WAC (WW domain containing adaptor with coiled-coil)
- PDSS1 (decaprenyl diphosphate synthase subunit 1)
- SLC16A6 (solute carrier family 16 member 6)
- ZNF248 (zinc finger protein 248)
- CACTIN (cactin, spliceosome C complex subunit)
- CD81 (CD81 molecule)
- SYNRG (synergin gamma)
- CD24 (CD24 molecule)
- UBXN6 (UBX domain protein 6)
- MSMO1 (methylsterol monooxygenase 1)
- RPAP1 (RNA polymerase II associated protein 1)
- BANP (BTG3 associated nuclear protein)
- MAP2K2 (mitogen-activated protein kinase kinase 2)
- KIF5B (kinesin family member 5B)
